CPC008 A549 6H-BRD-K33720394-10.0
Homo sapiens, Enrichr library LINCS L1000 Chem Pert

Set type: genes differentially expressed after treatment with a drug or compound
Resource: https://clue.io/

Up-regulated or higher (153):
DMTN, ATXN10, DHRS12, ITGB4, CPNE3, ULK2, ACAA2, KIR3DL1, CHMP4A, SND1-IT1, IL22RA1, CGA, THRA, EIF3B, F7, GHR, EDA, ACOX2, NRF1, ARFRP1, COPZ2, GNA15, RETREG2, CELSR3, BMP3,
VCAM1, ACOX3, ENTPD4, IL1RN, POGLUT2, ADD3, CCNA1, ATP6V0A2, CDS2, CYP2E1, COQ8A, ATP6V0A1, GADD45A, ASS1, IL17RC, XK, PLPBP, ADAMTS2, CARD8, DYRK2, IDS, CGREF1, P4HTM, CFH, NOP14-AS1,
ACTG1, AIF1, AIRIM, KIAA0319L, BIRC2, NIBAN1, FBXO24, CACNA1D, GRTP1, ISOC1, DKK3, CNOT8, ANGEL2, NPM1, VAPB, AHCYL2, MAP3K4, ABI2, ERBB3, GNAI3, PTMA, GTF2H3, PPP1R3D, BNIP3, CCNA2,
ZNF862, ZNF821, CDKN2A, ASAP3, RENBP, PDIA5, COL18A1, CCDC91, HTR5A, CHRDL1, MELK, FRS2, NPRL3, ZNF91, FAM53C, IGHM, ACO2, C6orf47, FBXL12, ANK2, GBE1, COPS8, COL1A1, EDNRA, KCNF1,
RNH1, DNAH3, DBH, ATP5MG, IFI44L, DXO, ECPAS, CDC27, APIP, COL4A3, GNAI2, CREG1, CD8B, MCOLN1, AURKA, ADRA1A, IL16, FAM90A1, NFIB, CNOT3, AKR1C2, HSPH1, ELK1, PAGR1, GMFB,
C2CD2L, H2AX, RASA1, ABCC3, DST, ALDH7A1, FAM182B, DDX52, COPS7B, TCP11L1, MLLT11, ANKRA2, FOSL2, MACF1, CRH, GET3, ALDOB, TBC1D9B, NPHP4, SCRN1, CNPPD1, ARL4C, CCKBR, CSTA, APRT,
NOLC1, APLNR, CYP2A7

Down-regulated or lower (106):
- PRR15L (proline rich 15 like)
- ARHGAP25 (Rho GTPase activating protein 25)
- CD207 (CD207 molecule)
- LOC100506162
- NOC2L (NOC2 like nucleolar associated transcriptional repressor)
- RBM34 (RNA binding motif protein 34)
- JMJD6 (jumonji domain containing 6, arginine demethylase and lysine hydroxylase)
- AASDHPPT (aminoadipate-semialdehyde dehydrogenase-phosphopantetheinyl transferase)
- FBXW10B (F-box and WD repeat domain containing 10B)
- BAHCC1 (BAH domain and coiled-coil containing 1)
- ZNF148 (zinc finger protein 148)
- ADM (adrenomedullin)
- TMEM258 (transmembrane protein 258)
- CDK5RAP3 (CDK5 regulatory subunit associated protein 3)
- GAPDH (glyceraldehyde-3-phosphate dehydrogenase)
- TMCO1 (transmembrane and coiled-coil domains 1)
- ATRAID (all-trans retinoic acid induced differentiation factor)
- PGGT1B (protein geranylgeranyltransferase type I subunit beta)
- BTG3 (BTG anti-proliferation factor 3)
- HFE (homeostatic iron regulator)
- CHRNG (cholinergic receptor nicotinic gamma subunit)
- ERGIC3 (ERGIC and golgi 3)
- FPGT (fucose-1-phosphate guanylyltransferase)
- ELK4 (ETS transcription factor ELK4)
- GPAA1 (glycosylphosphatidylinositol anchor attachment 1)
- LDB3 (LIM domain binding 3)
- IL4R (interleukin 4 receptor)
- CNOT7 (CCR4-NOT transcription complex subunit 7)
- PUS7L (pseudouridine synthase 7 like)
- ARHGEF17 (Rho guanine nucleotide exchange factor 17)
- RECK (reversion inducing cysteine rich protein with kazal motifs)
- AHSA1 (activator of HSP90 ATPase activity 1)
- SGF29 (SAGA complex associated factor 29)
- ZBTB35 (zinc finger and BTB domain containing 35)
- FKBP4 (FKBP prolyl isomerase 4)
- LRP10 (LDL receptor related protein 10)
- DAXX (death domain associated protein)
- LINC01565 (long independently transcribed non-coding RNA 1565)
- RAC2 (Rac family small GTPase 2)
- FGA (fibrinogen alpha chain)
- ACTR2 (actin related protein 2)
- AOX1 (aldehyde oxidase 1)
- APEH (acylaminoacyl-peptide hydrolase)
- TIMP3 (TIMP metallopeptidase inhibitor 3)
- PAN2 (poly(A) specific ribonuclease subunit PAN2)
- ASMT (acetylserotonin O-methyltransferase)
- RLBP1 (retinaldehyde binding protein 1)
- ATP2A3 (ATPase sarcoplasmic/endoplasmic reticulum Ca2+ transporting 3)
- DMAC2L (distal membrane arm assembly component 2 like)
- HLA-DMA (major histocompatibility complex, class II, DM alpha)
- ACSBG1 (acyl-CoA synthetase bubblegum family member 1)
- GNPDA1 (glucosamine-6-phosphate deaminase 1)
- TNFRSF4 (TNF receptor superfamily member 4)
- GNAS (GNAS complex locus)
- MIF (macrophage migration inhibitory factor)
- METTL4 (methyltransferase 4, N6-adenosine)
- URI1 (URI1 prefoldin like chaperone)
- KDM3A (lysine demethylase 3A)
- XBP1 (X-box binding protein 1)
- BMP6 (bone morphogenetic protein 6)
- BRF2 (BRF2 general transcription factor IIIB subunit)
- GABRP (gamma-aminobutyric acid type A receptor subunit pi)
- MST1R (macrophage stimulating 1 receptor)
- OR7A5 (olfactory receptor family 7 subfamily A member 5)
- TSPAN4 (tetraspanin 4)
- ATP6V1D (ATPase H+ transporting V1 subunit D)
- ATP6V1C1 (ATPase H+ transporting V1 subunit C1)
- USP14 (ubiquitin specific peptidase 14)
- ALX3 (ALX homeobox 3)
- NUSAP1 (nucleolar and spindle associated protein 1)
- PCM1 (pericentriolar material 1)
- SNHG20 (small nucleolar RNA host gene 20)
- SH3BP5 (SH3 domain binding protein 5)
- AIMP2 (aminoacyl tRNA synthetase complex interacting multifunctional protein 2)
- STAT5B (signal transducer and activator of transcription 5B)
- FDFT1 (farnesyl-diphosphate farnesyltransferase 1)
- RPAP1 (RNA polymerase II associated protein 1)
- MAPKAPK2 (MAPK activated protein kinase 2)
- SLF2 (SMC5/6 complex localization factor 2)
- CREBBP (CREB binding lysine acetyltransferase)
- AHSG (alpha 2-HS glycoprotein)
- KCND3 (potassium voltage-gated channel subfamily D member 3)
- TSKU (tsukushi, small leucine rich proteoglycan)
- CACNA1I (calcium voltage-gated channel subunit alpha1 I)
- CCNP (cyclin P)
- KDELR2 (KDEL endoplasmic reticulum protein retention receptor 2)
- KCNA6 (potassium voltage-gated channel subfamily A member 6)
- RFX5 (regulatory factor X5)
- CDKN1C (cyclin dependent kinase inhibitor 1C)
- ATP5MG (ATP synthase membrane subunit g)
- LPGAT1 (lysophosphatidylglycerol acyltransferase 1)
- DSP (desmoplakin)
- NALF2 (NALCN channel auxiliary factor 2)
- PPP1R13B (protein phosphatase 1 regulatory subunit 13B)
- INF2 (inverted formin 2)
- CHD3 (chromodomain helicase DNA binding protein 3)
- CDK10 (cyclin dependent kinase 10)
- ECEL1 (endothelin converting enzyme like 1)
- LOC100170939
- DICER1 (dicer 1, ribonuclease III)
- BIN1 (bridging integrator 1)
- CEP57 (centrosomal protein 57)
- B3GALT1 (beta-1,3-galactosyltransferase 1)
- TOP2A (DNA topoisomerase II alpha)
- FOXI1 (forkhead box I1)
- ARAP2 (ArfGAP with RhoGAP domain, ankyrin repeat and PH domain 2)
